Organism: Homo sapiens
Source: Enrichr library RummaGEO DrugPerturbations 2025
Set type: genes differentially expressed after treatment with a drug or compound
Resource: https://rummageo.com/

Up-regulated or higher (1134):
POLR1A, IRAK4, NAV2, KRT8, KCNH8, PCDHA4, DDIT3, ARCN1, ZFHX3, MICOS10-NBL1, USP8, CHD3, EIF1AY, RNASE1, LYPLA1, FAM20B, NUMBL, MAPK6, ADAMTS12, WDR41, RPS19, RCAN1, ETNK1, JMY, ACTR3,
REPS1, CHN1, CHST3, SHOX2, POLR3G, TRIM59, BCL10, ACCS, FAT3, LLPH, KIF1C, TRIM44, MGP, RAI14, NMI, TENM2, LTA4H, PMAIP1, ITGB4, PCLAF, PTP4A2, ATP5PB, TPBG, PTPRH, NDC80,
ABLIM3, PPP6C, MRE11, ARL4A, NFE2L1, CTSC, RNF14, TSPAN13, PIM3, LSM14A, TMEM65, VEGFA, ATP6AP2, HMGA2, UBE2D2, HSP90B1, SERPINE2, RNF145, FURIN, METTL15, TMED7, NDC1, PSMC3, RPL30, NID1,
ABCC1, GPX8, CDC50A, ARHGAP29, REXO2, UAP1, HOMER3, HOXA3, IQGAP1, CLIP4, PHF21A, MOB1A, SMARCA2, RPS4Y1, LMO4, MAP2K1, PABPC4L, GOPC, RBMS3, SDC2, PIPOX, CAV2, CNIH4, HMGN5, MAGEA6,
HMGN2, COX11, LRRFIP1, SMC4, CEBPG, IMPA1, TNIK, SPART, TBCA, MYOF, HIPK3, GSAP, ZDHHC7, PSMA1, MRGBP, PPA2, KHDRBS3, TMTC1, NEDD4, DNASE2, TAF9, LANCL3, DUT, NAP1L1, TPT1,
TATDN1, SIX1, MSANTD3, TAF9B, POSTN, ADAMTSL1, EXT2, GFAP, COL5A2, UBQLN1, RPL15, NF2, ITGB5, AFF2, BCAR3, SLFN12, LMO7, RUMY1, CDC42EP3, CYRIB, RWDD3, SARS1, JUN, SERPINB1, PSMD2,
LITAF, SCN9A, QSOX1, LRATD1, PDCD10, ARIH2, YIPF6, RBM27, NSA2, MYL12A, PTGES3, FAM91A1, PLS3, RWDD1, AMIGO2, SOX3, SPCS2, CLIP1, PHEX, APOOL, DEPDC1, SMIM14, ATP5F1E, FAM20C, USP9Y,
TAOK3, NDUFB9, GGCT, USP13, C5orf46, FRAS1, COL1A2, TIFA, CPNE3, EIF2AK1, PKN1, TRPM3, PDE1C, SMARCA1, HSPH1, STRA6, HSPA9, CTTN, POPDC3, MTDH, GOLT1B, SOCS3, PLAT, SHB, LIMS1,
STMN1, PLEKHF1, TMPRSS15, SULF2, DYNLT3, PLK2, RPL22, VLDLR, GATA3, SEC11A, DCBLD2, CD274, VPS13D, PIK3CA, COL7A1, GOLT1A, COPB1, LTF, TBL1XR1, SCAMP1, TM2D3, PTPRR, SORBS2, DCLK1, PNRC1,
H3-3B, EIF2S2, UTY, COX19, SERBP1, TMPRSS4, MGST1, ADAM9, LOXL2, SH3BGRL, FTH1, MAP4, CAVIN1, CCNDBP1, ENO1, TCEA1, PRR5L, SF3B6, UPP1, ALDH1A3, SLC44A1, SREBF1, FTL, FYTTD1, SLC7A5,
SLITRK6, SRSF4, HCFC1R1, SLIT2, ETS2, TLN1, XK, GTF2H3, SLC31A1, LAMA4, WLS, TMEM167A, SLC25A3, VMP1, CTBS, FOXA1, AFF4, PPP3CA, ARL6IP5, NBAS, GCA, NIPSNAP2, PIK3CB, PHACTR4, PLEKHA2,
UACA, RPL12, CALU, SPNS1, COL14A1, POLD4, DHRS3, CAVIN2, PTPRJ, GOLGA3, AURKA, RPL18A, NCOR1, PALLD, POLR1D, NDUFB5, PEBP1, MGST2, TIMM10, PTGR1, GXYLT2, TM9SF3, CTSO, SPDL1, FRMD5,
CHMP5, FEZ2, RPP21, CCN2, ALCAM, ASPH, G2E3, ATP1B1, ELOVL5, C8orf88, TRIB3, SLCO1B3, UBE2S, RPS20, C12orf75, NCEH1, PRICKLE2, EPSTI1, CFI, FZD6, EPS8, CLINT1, RRAGC, SLC16A1, STX16,
RNF217, CHEK2, VAT1L, JAK1, PRKAR2A, SH3RF2, ZFP36L1, FLRT1, CTNNA1, IRAK1, MCFD2, PFDN4, STAC, RAB2A, XPOT, CLMP, PRKAB2, IL7R, ZNF365, EFNB2, RBCK1, FER1L6, CCPG1, ECE1, PDHX,
SOCS4, LYSMD3, DLC1, RER1, YBX1, ID1, LPGAT1, SH2D4A, APP, IFFO2, ITGB1BP1, BNC2, ZNF226, COLGALT2, RHOC, CEBPB, PVR, LIMCH1, EFR3A, BDH1, PBX1, KLF2, PRSS23, NOC2L, ARF4,
TBX3, ETS1, SLC35D2, XBP1, DDR2, CCZ1B, S100PBP, RAB6A, LTBP1, STX3, SLC2A1, CMTM7, PLCD3, PIP4K2A, NTN4, AARS1, NRG1, IL18, NNMT, CXXC5, STK17A, FXR1, H2AJ, FOXL1, KCNMA1,
EVA1A, GNPDA1, POLR1H, VAPA, VPS72, PPP1R3C, SATB1, SKIC3, ECHDC1, TNS3, RPL7, LRRC75A, PFN2, TMEM14B, ABRACL, ATAD2, AZIN1, THY1, MRC2, DLG1, GATA2, MED12, GALNT6, PDE4D, FERMT2,
TRAPPC3, NUDCD2, ZNF518B, MGAT4B, FLOT1, MRPL47, CDC42, RAB31, RSRC2, GSTM3, DTD1, DFFA, RFC5, FBXO25, CHSY1, MMP14, MARS1, VOPP1, HDDC3, SERP1, CAP1, MAGEA12, MUC15, SKIL, PLOD2,
BRD4, RPS27A, THAP10, PLAAT3, CSNK1A1, PAWR, AKR1C3, RBM24, NRN1, TGFBI, IAH1, ZNG1E, GOLGA7, ACTN4, ARRDC3, SH3BP5, SERF2, MRPL13, CXXC1, UBA2, PRR11, MAP1B, IGFBP5, DECR1, HS2ST1,
UBXN7, DDIT4, IL6ST, NACC2, VDAC2, LURAP1L, EPHA3, PARVA, TMEM200B, AP2M1, FGF5, NPC2, UCHL1, UBE2R2, MICA, TPM4, DRC9, SYCP2, YARS1, AP1S2, FOSL2, SPOCK1, ABCA1, PPHLN1, YIPF5,
IER5L, CDH19, GTF2H5, ITGA4, GLIS3, PSD2, NRAS, RPL4, PRDX1, SESN3, ANGPT1, SAE1, CDH11, ADAM12, HOXD9, COL5A1, TRIM26, HMGB1, DAB2, MYH9, TMEM132D, CTTNBP2NL, KDM5D, AMOT, PRPS2,
PITRM1, AKIRIN1, MTHFD2, RBM15, BLVRB, MYBL1, FOXP1, MELK, PXDN, EEF1AKMT2, GBE1, GNAS, IRS1, DERL1, TTLL7, RND3, GNAI1, ABI1, ANXA1, TWIST1, RAB22A, PYGB, TTC17, NEK6, EMP1,
MRNIP, AK3, EIF3J, MTPN, RPS8, CPA6, DAZAP1, NDUFC2, RTN4, BHLHE40, SLC1A5, SEL1L, TRMT112, KLF5, RUMY4, TNNC1, SLC30A3, ADRA1B, SEMA3B, FGF13, PGK1, R3HDM2, ATP6V0E1, CMPK1, ERC2,
PRPF38B, FBN1, SEC63, PEX6, SWAP70, PPP1CB, GNB4, NEXN, TRAM1, RTN3, FOXG1, ANXA2, NEDD9, CDC20, LGR4, SAMD9, MAGEA3, ZNF592, CHCHD7, LAPTM4A, TBC1D30, FAH, EOLA1, LRRC8D, SLC35F6,
BMPR1B, PCDH10, OSCAR, LEPROT, C1orf56, ASPHD2, TMTC2, FSTL1, LOX, AUTS2, CEP70, OSBPL10, NR2E1, FIBCD1, SIRPA, WARS1, PCK1, CCDC80, GID8, RAD21, PRR13, DDX3Y, PFDN2, MTCH2, HERPUD1,
KLHL24, ATP5IF1, GTF2F2, CD99, NEFL, CRACD, JARID2, TTC39B, WDR26, P4HA2, MARCKS, LEF1, MAFG, YWHAE, ASNS, TPD52, GNG12, PLEKHN1, TMSB10, NELFB, ITGAV, SLTM, TOX, LHFPL2, MOCOS,
IL13RA2, PICALM, BHLHE41, PCDH20, HOXB7, RTCA, DCUN1D5, CADM1, CD59, OSGIN2, AKNA, WASF2, UFM1, MEF2C, CCNH, ALKBH5, TMEM87A, SFRP4, SYF2, LONP1, ARID5B, PPCS, FOXN3, SLC7A11, ELMOD1,
GARS1, HOXD11, CAPRIN1, HOXB9, CYSTM1, SOX18, CHCHD3, OGT, SLC4A7, PTPRF, RASSF8, IFI16, ZFAND5, SMAGP, TLR4, BRWD3, DGKD, CAPN12, FOSL1, DCUN1D1, ZNF419, GPN1, S100Z, CCDC90B, LMCD1,
KRT18, KLF9, DPH3, DAPK2, YWHAZ, PIP4P2, PAPSS2, GPD2, RPL11, MYO1E, CDH4, HDAC9, RNF181, HEXB, COPS2, CXCL3, RGS14, FAM107B, HSPA5, ZFP28, NNT, ALPK1, EXOSC8, RAP1A, DVL1,
NRP2, RPL23A, SDC4, ACSL3, SNX19, HNMT, SSR3, GCLM, OPN3, SLCO5A1, PKM, FOXC1, FBXO3, PDZRN3, IL13RA1, CRTAP, CRYBG1, GASK1B, LDOC1, IRF2BP2, TAF1D, SFTPA2, EIF4A1, COX7B, TMED5,
KCTD9, FLNB, RB1CC1, CTSL, RPF1, NUP37, DCAF13, PSMA7, SUDS3, RUNX1T1, MED13L, CUL4B, AK5, EIF3H, SHROOM3, KCMF1, RNF10, ITM2B, MYL12B, COTL1, IPO7, RNF114, PRSS35, LGMN, COL12A1,
TMEM59, PTPMT1, CFAP300, CELF1, MRPL33, CCDC28A, PMEPA1, HOXD8, HMMR, LHX1, ABCD3, AP2A2, SLC7A1, OPTN, SACK1G, SLC38A1, SEC62, GFPT1, HYOU1, SERPINE1, SLC16A3, ANO10, CTSB, OAZ1, STXBP6,
BTF3L4, PPP4C, OSER1, EIF4A2, RCN1, GPC4, PPP2R2B, HS3ST3A1, MAP3K4, EIF3M, COL11A1, RPL37A, SLC9A7, NBDY, SNX24, NR3C1, NQO1, GOLM2, AKAP12, ACTN1, RAB10, MED8, USP53, UQCRB, ANXA7,
MRPS10, PSAT1, AZGP1, ENDOD1, ARFRP1, UPRT, SFRP1, HOXD10, PXK, ZZZ3, P4HA1, DPYSL3, MAT2B, ITGB1, BNIP3, MRPL19, TUBA1C, RPL13A, LRRCC1, AGPS, EPB41L2, RSL24D1, EPM2AIP1, AXL, UTP14C,
SELENOF, CD109, GLRX3, EIF2A, RBMS1, CKAP4, TXNDC17, STC2, MTX2, LIPG, RSPH10B2, POU3F4, IL11, RGMB, TAX1BP1, NUDT16, GRB10, RPL21, HSD17B4, RPL35A, OGFRL1, KCNMB4, LAMP2, B4GALT1, CASP6,
KRT86, ERBIN, CLIC4, MEAF6, P4HB, HEPH, STC1, CARM1, VDAC1, CKAP5, EFEMP1, ARL4C, LYPD1, SLC2A4RG, EDIL3, TMEM50A, PLEKHG1, STT3A, SLFN5, RPL5, ZNF804A, TXNRD1, RBAK-RBAKDN, ARHGAP18, TLCD4,
FAM114A1, SCD, PPM1B, SLC38A2, ABCC3, KDELR2, SNRPA1, PDGFD, FHL2, DEPP1, CADPS, GLIPR2, POT1, CHURC1-FNTB, INSYN2B, ASB1, KRT81, PHGDH, MIER1, LMAN2, PAFAH1B1, IGFBP6, ZBTB7A, CREBL2, ZNF22,
TMEM79, PRSS12, CANX, SH3GL3, GBP1, NTM, GNAI3, CCT4, CALM2, COX7A2L, AHCYL1, SBNO1, PGM2L1, STBD1, TBC1D1, MOXD1, PCYT1A, MTA3, MCC, ATP5MG, SIX4, TMEM87B, SRXN1, ACP6, PCNP,
NUDT22, REEP5, HDLBP, LARP6, RORB, SKAP2, C8orf76, EID1, DHRS2, OXCT1, EEIG1, KIF20A, IFRD1, RBM20, BRINP3, NEBL, RNF139, RB1, PLSCR1, SEC22B, AIFM2, SELENOS, SLFN11, SH3GLB1, SYT1,
FBXO32, ZFP36L2, LGALS3, MAP1LC3B, SNAPC5, TXNDC5, RNF11, RPS6, KRT80, PTX3, HES7, COMMD3-BMI1, ZFAND3, YWHAQ, CNN3, MMP24OS, IARS1, RPAIN, DCPS, GFPT2, NIBAN1, TXN2, P3H2, PFKFB2, MTAP,
ACBD3, SERINC3, BACE2, SHTN1, FN1, HPCAL1, GPCPD1, B4GALT5, SHMT2, LAYN, SYTL5, SNX3, PAIP2, ARHGAP10, UBE2V2, VASP, TFB1M, RPA3, MID1IP1, PXMP2, CCDC34, DSTN, TMEM106C, TFAP2A, MTHFD2L,
CD44, NLGN1, NT5C3A, SEMA3C, COPB2, RALGPS2, SNX13, RAB11A, SKIC8, BDNF, CMTM8, ERGIC1, TMED9, SMIM15, ADARB1, TUFT1, DACH1, SNAPC1, SLC2A12, C15orf61, SIM1, PACSIN3, WAC, CSDE1, PADI2,
TUBA4A, HYPK, ANXA5, PDS5A, GADD45B, SOSTDC1, AAGAB, GFRA1, ZSWIM6, CNTN1, GBP5, MAP3K13, HJURP, IDS, CLSTN1, VIRMA, MKNK2, EIF4G1, NDEL1, STK32A, PCK2, API5, EFCAB14, KHDC1, COL8A1,
COMMD6, RAB14, COX20, PRRX1, EIF1, PRDM16, CAV1, AP3S1, PRR16, RNF182, AIDA, EHF, KIF2C, IGF2BP2, TOMM6, RAB1A, CD24, VIM, SEH1L, MTHFD1L, EEF1E1, HADHB, YRDC, CD164, ARPC1B,
DDOST, HSPA13, GUCY1A2, SLC3A2, TSTD1, RNF216, LPCAT2, QKI, HIF1A, MPZ, POMP, C21orf91, NDUFB4, LIN7C, RNF135, PEPD, LHFPL6, IGFBP7, ZFY, RHOQ, WNT5A, CRIM1, YOD1, FBXO45, GCNT2,
ARFGEF1, CALCOCO2, SLC1A4, ITGA3, SSX2IP, HS3ST3B1, DIO2, ELL2, TOM1L2

Down-regulated or lower (1000):
TADA2A MYH14 PRTFDC1 SHANK1 ZC3H7A TMEM229B DDX42 LRFN1 NOP56 ZEB1 MMAB WNK3 MBNL3 ZNF629 TAGLN3 NPS JPT2 CTNNA2 MCM10 POLR2J3 PRKD3 LUC7L3 CDH6 S100A9 FAM43A
IL3RA KIF5C FSAF1 RAPGEF5 PLP2 COL23A1 DRAXIN UNC13A HDHD2 CCT3 MAPK1IP1L PLPPR5 MVK FKBP5 FGFBP3 SOX8 GOLGA8A STIM2 PAG1 ICA1 LRP3 TRIB2 AP5B1 PTCD3 SOBP
SLC8A3 CIRBP CXADR ATP9B GPR158 MAP2K6 PROSER2 PDE4A TRIM24 THOC5 REV3L RNF157 CHRNA4 TSHZ1 GJB1 GSG1L DIXDC1 SHROOM2 MRFAP1L1 RIMS4 RHBDD1 TMC4 SUPT16H NEMF RANBP17
MSX1 SNU13 GALNT1 DUSP6 DHX9 TFAP4 MLYCD IQSEC1 PNMA8A P2RX7 ARL10 MXD4 PCBP3 GRPEL1 CHST6 CLCN5 PDE10A LRRC3 SPRN ZDHHC11 SPRY2 RBM25 INSR CPB1 METAP1
PNMA6A CAMK2N1 IFT56 CLU POMZP3 PARVB IRGQ ALDH5A1 SLC25A13 PRICKLE3 SNRPN REC8 CCDC175 PTCHD4 ATCAY TXLNG NIN SMARCA4 VAX1 PLIN2 ITPRIPL2 PIAS2 AXIN2 BCOR TRIO
GAREM1 SRSF12 ZC4H2 PIGM HPDL OGFOD1 CENPV CMBL LAP3 CDK5R1 VRK1 PQBP1 INTU CABIN1 LAMC3 GPR155 ANKRD36C BAZ1B RAB11FIP1 EYA2 DUS1L ZNF280B SIPA1L2 MYCBP2 LDHA
EPHB1 FXYD6-FXYD2 LGI2 ETV1 MCM6 SLC26A4 HOXA9 ATP11A JAM3 SOX12 FAM217B TMOD2 TXNIP ATP5MJ KCNC4 SLC4A4 PTGR3 MYO15B SLITRK3 MATCAP1 GM2A NCAPH2 NALF2 EXOSC9 FREM2
CCND2 FYCO1 PROX1 SFPQ POLA1 GRIK3 KCNN2 POU3F1 SEPTIN5 PTER EIF3C EXOSC6 RHOU LRRC58 FZD9 CACNA1H CCDC137 TYRO3 EN1 TIMELESS EYA1 MMP16 BCLAF1 IGFBPL1 CD209
SOX5 VSNL1 OTUD5 YTHDC1 VRK2 DTL PTGFRN STON2 SCG3 POTEI PCDH17 DGCR8 SESN1 FASN NUDT11 LRRC34 ZSCAN23 TMEM179 DAXX SPRY1 SVEP1 DCAF5 CD82 USP9X SLC46A1
FGF10 ST3GAL6 SOX11 IGDCC3 NKX6-1 PNMA2 SEMA3E IRX5 WNK2 PTN ABCG2 TAF11 INTS3 SALL1 SRSF6 ANKRD18A SLK MPV17L RRP7A AGXT CACNA1D GPC3 GAP43 COX16 SPRY4
GREB1L WDR43 LANCL2 ZBTB40 FARP1 CCDC8 ABCA5 SYN2 UFD1 P3R3URF-PIK3R3 SLC47A1 DDX3X DNAH9 KRR1 PDE3B SDC3 CREG1 BPTF BCR FGB CTTNBP2 NUP50 MAGED4B CENPF GKN1
TSPAN14 PTGS1 BEND5 SLC7A2 UBN2 GTF3C4 RRP1B FAM43B NUDT10 SEPTIN3 SRRT SLC25A27 PCDHB16 USP2 ADAMTSL3 SEZ6L2 ZFX TCEAL4 SLC17A9 FLVCR2 PHLDA2 MEX3A KDM6A H3C7 CCNE1
ID4 HOXB4 CHML SAMD12 GRIPAP1 CLDN11 TFPI2 PGAP4 CREB5 CHD7 SRGAP2 KIAA1671 ZIC1 UNC80 RALY CPVL NKD1 PHKG2 DUSP4 POTEE VAV3 CHCHD10 ZACN PPP1R10 LIG4
RBM10 LENG8 ALDH2 SCN2A GTF3C1 CREBBP TCF7L2 EHD3 COL16A1 RANBP1 KALRN SLC5A9 CBX5 ATP2B1 ANKRD36B KLHDC8A ACTN2 NANOS2 HSPA8 PTPN13 FGD4 ADAMTS3 MYC THEM4 CASP2
GVQW3 CALM1 BMP2 CCDC89 NOP58 PBDC1 C1orf35 CHRNA9 VPS35L CNNM3 ZNF689 TMEM63A ZNF397 IQGAP2 BRF1 BAG5 KAT7 KRIT1 NFATC4 NES MPP2 ERC2 ZNF91 PDE9A ANKRD36
OLIG2 CTCF DLX3 ZBTB7C NOTCH3 SH3GL2 CYRIA GREB1 BMS1 ZNF214 CA12 CDIP1 ACVR2A NDUFA6 CT45A10 DALRD3 ZNF521 BTBD19 NOS1AP ARSD CYP51A1 RBM15B MTSS1 MAGED4 USP11
CHDH HMGCS1 ZMAT1 RAPGEF3 DPF1 SPOUT1 CTSV KCNA2 NDUFB11 MTARC2 PPP4R3A TSPYL1 FAF1 GGCX ADA PCSK6 PRKAR2B DTX4 RIMS2 SYCE1L NRIP3 CHD8 USP49 MGA SOX4
SEPTIN11 SAFB2 LY6E ZNF37A EMILIN2 NCAM2 HERC2 KBTBD11 MEGF11 POLH PCDHAC1 DCAF4 VWA5A FRMD4A SLC39A10 CPNE7 ERLN ABLIM2 ZIC4 GABBR2 BMP7 SLC25A6 CECR2 SSU72 H2AC11
AHRR ZSCAN12 FERRY3 CDKN2C TXN2 WSCD1 ARHGEF7 ARK2C TNRC6B RGMA XPC LOC102724560 ZNF423 DNAH14 ECSCR ZNF747 GNG11 HOXC9 P2RY1 HOXC6 XRCC2 TMEM97 PTCH1 KIF1A PERP
COL4A2 C12orf43 NINL ABCF1 CNKSR3 CASP3 NCAN ZNF618 CELF2 ATP2B4 EGFLAM SLC6A11 NDRG2 ALG1 BCHE USP7 DYNC2LI1 FANCB ZNF33B MDC1 EGR3 ARL17B DPYSL5 GPAT2 POU3F3
KCNC1 SH3TC2 LRIF1 RIMKLA DGAT2 AEBP1 DDX24 PROCA1 ZNF713 SLC1A3 GPATCH2L EFS SATB2 FAM181B DZIP1 MGAT4A KCNK15 RCCD1 VASH1 PCDHA5 TCHH PRMT7 NEFH RBM19 SYT17
POMT2 GDF11 MAPK4 GTF2I HMGXB4 PURB SOWAHC BAHCC1 PPP2R2C SQLE STMN4 MAPT GRIP2 PPP2R3C SLC49A3 CYFIP2 PLEKHG3 PARVG NONO CAMK2B PTMS ZSCAN18 CXCL14 CA2 RFXAP
DDX28 RASEF NOVA1 SPARCL1 KCNQ2 ASDURF ACOT9 CCN3 LARGE1 PRKX RFTN2 UBE3A PNN DGCR6L PLEKHA6 SRSF5 PGBD5 WDR75 MTMR1 SLC15A2 UNC5D ALG11 PDPN RBBP6 LPL
OR10A2 GRID1 ZNF215 PHIP TOP3A ZNF724 MCM5 HUNK SMARCE1 SLC26A2 ZNF711 EPN2 CHRDL1 FTSJ3 C1orf115 BRSK2 MOCS1 SLC13A3 PRAME NTPCR DDX19A SPRED1 SLC5A4 APRT KNOP1
RAB7B TMEM168 RSPH9 POTEJ SALL2 POLR2F CHRM3 BMERB1 GSPT2 ASCC3 DDX19B CAMSAP2 HOXC8 LONRF2 UTP14A TAF4B METAP2 PCDH12 EMP2 TSPYL2 PCDHGA12 ADCY1 CPE CAMK1D IVD
PLEKHH1 LGALSL CRTAC1 PPP2R3B SHC3 HFM1 CELSR1 PLCG1 STAB1 NSD1 LRRC75B USP27X FUS GLUL MYO1F GNG4 ZNF695 MEIG1 ABAT CORO2B CLYBL CHD6 EDA2R PCDHAC2 PCYT1B
APOBEC4 LINGO1 ENC1 NDRG4 RCAN2 SC5D GPM6B CDHR1 METTL2A ARHGEF19 HIRIP3 SOX2 TCAF1 CACNG7 MAP6 SLCO4A1 RHBDL3 H3-3B CYP21A2 APEX1 ACTA2 SCAF11 PAQR4 FANCA SLC22A17
SHISAL1 EPCIP IGSF9B EFNB1 TTPA TSPAN18 RHAG ZFAND4 KATNAL2 SHF DNLZ SYAP1 GNG2 PNMA8B SLC2A13 RPE65 CGREF1 POU3F2 ANXA6 ZNF764 PGAP1 FMNL2 PALD1 H4C15 FAM47E-STBD1
PNPLA3 PCDH10 QPRT CFAP184 XYLT1 MARCHF6 GASK1A SCN4B FEM1C GLI2 KIF26A SYNCRIP PON2 DCTN5 MEIOB VASH2 NFATC2IP SPRYD4 RBM3 TCHP TSPAN33 SRP14 TPPP3 HSD17B11 SRRM2
TMC6 HDAC6 CBX2 EYA4 MAP3K1 TYSND1 NSUN5 OLIG1 ENTPD1 MSI1 ZNF704 PRCC TIMM13 ANKRD13B INKA2 DMTF1 RBM12 CTXN2 TEDC1 EP300 ADAMTS9 RAB36 NCAM1 CLPB S100B
RPS26 PCDHGA10 SAYSD1 PCBD1 FBXW7 CACNG8 TTR TRERF1 METTL8 MRPS25 TRAF6 GPX7 SLC16A10 TIMM21 PLP1 MAF MTR CIB2 ZNF710 VAMP5 ZNF33A BRIP1 FAHD1 PLEKHA5 ZNF276
TTYH1 CCDC102B TWNK TEX15 PARP11 SLIT3 NPTX2 RFLNB PTP4A3 HELLS BCL11A APOBEC3B YWHAH TNFRSF1B PAXBP1 CBLN1 IFT27 RBM26 IGFBP3 SLC35B4 HSPA2 PIK3R3 CPXM1 YLPM1 DDX11
CFAP221 RPP25 RPS6KA2 GOLGA8B SLC2A11 ARHGEF40 QTGAL NF1 CHAF1A ETV5 IRX2 IDH2 PGP KIF21A ZC3H4 ZFHX2 SPTAN1 EGFR GAK RIMBP3B TPSG1 KIAA1586 NSDHL GATB ACAA2
KCNJ2 SMARCD3 KIF5A RNF103-CHMP3 BEX2 NKD2 MDM2 RPS27L PLCD4 ALDH1L2 RIC3 ARGLU1 LYAR SURF6 KLHL4 PPP1R1B MYH10 SOX6 JAKMIP1 SLC39A6 RPS4X MAGEB2 DISP2 MTARC1 EVC
PHLDA3 TCEAL8 RBM23 PHLPP1 WDR13 TP53I11 RANBP2 LAMC1 DBI HLA-A NTF3 CDH2 TUB CREB3L4 NOM1 SNRPD2 STS MT3 RSBN1L HBG1 PDLIM1 EXTL3 FOXRED2 CES2 SMARCB1
ACIN1 DIPK1C ZKSCAN1 TBX1 LIFR HYDIN ADAM22 COG2 KLHL23 MNX1 CSPG4 ACTL8 CYB5A ARPIN-AP3S2 SEMA6A ADRB1 GPRIN1 PLAC9 EIF4EBP2 SLC25A53 KANK1 SLC43A2 DLK1 RPH3A SALL3
MAGI2 DDX5 COLEC11 RTL5 SMIM10L2B LUC7L SLC9A2 ARRB1 DNALI1 TBL1X SRSF3 GNAZ RORA FAM53A GAS7 LSAMP RBM28 DNASE1 VWA1 CENPT MTTP RIBC2 PRCP ZNF331 APBB1
LRRC4B SMC1A FBLN2 ASCL1 NFIA ARHGEF9 CASK APBA2 TDRP ANKRD23 STK32B KLRC4-KLRK1 SV2A CTSA TMEM231 SLC16A6 PARP1 GABRB2 METRN WSB1 RGS6 SPATA6 DIPK2A ADGRB1 RALGAPA1
RRP15 ACKR4 ZNF75A PLA2G3 MCF2L BUB1B RHOJ WDR12 PSMG4 BCL7A ZNF429 TNPO2 NPTXR MAPK10 PTPRD OSBPL1A CYTL1 ST13 JMJD4 PLLP RTN1 N4BP2 SULT4A1 SPSB3 TUG1
DYNC2H1 CCDC47 SMOC1 PDK2 FAM120C NOL12 PTPRZ1 PCDHA3 NETO2 MARK1 PHF2 BRPF3 RALGAPA2 MAMSTR TRMT2A PRXL2A SLC66A2 GSTM1 GSTM2 CHURC1 HAUS1 EXOSC2 ELAPOR2 SLC7A8 ACOT11

Gene set: GSE102505 5 V 0 TUNICAMYCIN HUMAN
Study: GSE102505
